Set: Genes Changed Upon ZFP mHtt Repressor Treatment In R6/2 Astrocytes PMID31619545
Species: Mus musculus
Database: Enrichr library HDSigDB Mouse 2021
Study: PMID:31619545
Set type: gene signatures collected for Huntington's disease research
Resource: https://www.hdinhd.org/

Genes (301):
Lamtor2, Slc27a1, Timp4, Gfra1, Dcxr, Matr3, Zbed3, Anapc1, Id1, Bcl6, Nudt21, Mfap3l, Atp8a1, Ccng1, Ctsd, Ptp4a2, Gdf10, Cmtr1, Slc30a10, Capn7, Fam20a, Zwint, Sik3, Dlat, Psmb1,
Ednra, Hmg20a, Tmem100, Bpnt2, Itfg1, Nicn1, Zmym4, Ssrp1, Vps33a, Glg1, Klhl22, Stk24, Elapor2, Klhdc7a, Zhx2, Fam222b, Nfix, Stt3a, Phf20, Cpne2, Ext2, Mycbp2, Nudcd3, Ap3s2, Mdm2,
Hbp1, Pik3c3, Glul, Rpl32, Ddx46, Trim35, Mmab, Dhrs3, Gas6, Wdr48, Rtcb, Notch1, Sec23a, Qrich1, Id3, Ufl1, Stoml2, Clu, Ppm1d, Tmem176b, Csnk2a1, Xiap, Ptpn12, Ran, Csde1,
Lxn, Shisa4, Rnf182, Clcn4, Cntn1, Ndst1, Fth1, Clcc1, Cox4i2, Hes5, Emc10, Chm, Irak2, Tpp1, Zyg11b, Sox9, Phlpp1, Rnd3, Slc22a17, Fgfr1, Snrpb, Tfcp2l1, Epas1, Atp6v0a1, Tnfrsf19,
Rabgap1l, Msi1, Gdpd1, Mrpl10, Gpm6a, Impa1, Ddost, Dusp19, Tasor2, Pmm1, Nacc2, Rpl17, Gaa, Gna11, Chrdl1, Rida, Caskin1, Atrn, Slco1c1, Ckb, Acsf2, Ccnd2, Rgma, Vps11, Mtdh,
Ppp2r1a, Pcdhgb1, Lrig1, Trip12, Cab39, Emc8, Sh3pxd2b, Aff4, Mrps6, Opa3, Xpo6, Gap43, Otub1, Nudt3, Wfs1, Wdr7, Nae1, Zfr, Akap8, Ankrd29, Dnajc10, Ensa, Tmem126b, Ipo11, Arl1,
Herc1, Arl6ip1, Spcs2, Jak1, Rps3, Slc16a2, Wdr82, Sema4b, Pafah1b1, Chsy1, Pamr1, Wipi1, Usp24, Ccn1, Nmt1, Ift27, Ip6k1, Ints4, Hdac1, Zfp36l1, Tiparp, Rnf220, Rnf14, Trim23, Bbs4,
Ndfip1, Hdac2, Plekhm1, Caskin2, Son, Ipo9, Oaf, Scrg1, Abcb7, Lrpap1, Kifap3, Hspb8, Lonrf2, Sap18, Fibp, Mpi, Actr10, Rpl3, Cpsf2, Nr2c2, Ralgapb, Ube2d1, Tspan3, Slc41a1, Tmem106b,
Slc6a9, Usp7, Stk25, Marf1, Zdhhc17, Rhoq, Cpe, Arl6, Capn2, Trib2, Ppp1r3c, Bccip, Arhgap26, Polr2e, Bag3, Necap1, Gnptg, Phf2, Srpk2, Znrd2, Sqstm1, Ube2j1, Kctd5, Fbxo2, Snrnp200,
Commd4, Rps24, Hdgfl3, Dctn3, Trim28, Zcchc7, Aldh2, Slc25a12, Fchsd2, Mrpl27, Fem1b, Rab22a, Vps4a, Axl, Ephx1, Mbip, Ppp2r5a, Kdm5a, Tmem176a, Lfng, Daam2, Chmp1b, Herc2, Prr5, Oscp1,
Cd63, Efhd2, Cd38, Hectd1, Thrap3, Rtl8a, Gpam, Rap2a, Lrrc58, Nol7, Tnfrsf1a, Tbcel, Dcaf5, Birc6, Marchf6, Coa3, Smad4, Tpp2, Rps19, Safb, Slc38a3, Psmd2, Hsp90aa1, Gtf2a1, Ddx5,
Cdc42bpb, Ak3, H2az1, Rex1bd, C1galt1c1, Mettl4, Fnbp4, Park7, Fam98a, Tob1, Fkbp2, Chst2, Jun, Garem2, Pmp22, Ep300, Ankrd46, Klhl7, Ahctf1, Tnks2, Hddc3, Fbxo25, Pnkd, Cope, Pkia,
Ppme1
